Organism: Homo sapiens
Source: Enrichr library FANTOM6 lncRNA KD DEGs
Set type: genes differentially expressed after knockdown, knockout, mutation or overexpression of the named gene
Resource: https://fantom.gsc.riken.jp/6/

Up-regulated or higher (70):
- ACP3 (acid phosphatase 3)
- ADGRG1 (adhesion G protein-coupled receptor G1)
- ANPEP (alanyl aminopeptidase, membrane)
- APOD (apolipoprotein D)
- BTG2 (BTG anti-proliferation factor 2)
- CA5B (carbonic anhydrase 5B)
- CASP4 (caspase 4)
- CAVIN2 (caveolae associated protein 2)
- CD163L1 (CD163 molecule like 1)
- CDKN1A (cyclin dependent kinase inhibitor 1A)
- CEBPZOS (CEBPZ opposite strand)
- CHST2 (carbohydrate sulfotransferase 2)
- CITED2 (Cbp/p300 interacting transactivator with ED-rich tail 2)
- CPA4 (carboxypeptidase A4)
- DEPDC7 (DEP domain containing 7)
- DUSP4 (dual specificity phosphatase 4)
- ELL2 (elongation factor for RNA polymerase II 2)
- ENPP1 (ectonucleotide pyrophosphatase/phosphodiesterase 1)
- EVI2A (ecotropic viral integration site 2A)
- EVI2B (ecotropic viral integration site 2B)
- FGF7 (fibroblast growth factor 7)
- FILIP1L (filamin A interacting protein 1 like)
- FJX1 (four-jointed box kinase 1)
- FLRT3 (fibronectin leucine rich transmembrane protein 3)
- FZD8 (frizzled class receptor 8)
- GDF15 (growth differentiation factor 15)
- GPRC5A (G protein-coupled receptor class C group 5 member A)
- IL1RAP (interleukin 1 receptor accessory protein)
- INPP5K (inositol polyphosphate-5-phosphatase K)
- JUP (junction plakoglobin)
- LAPTM5 (lysosomal protein transmembrane 5)
- MDM2 (MDM2 proto-oncogene)
- MEDAG (mesenteric estrogen dependent adipogenesis)
- MICOS10-NBL1 (MICOS10-NBL1 readthrough)
- MIR3189 (microRNA 3189)
- MTUS1 (microtubule associated scaffold protein 1)
- NMT2 (N-myristoyltransferase 2)
- NRIP3 (nuclear receptor interacting protein 3)
- PAG1 (phosphoprotein membrane anchor with glycosphingolipid microdomains 1)
- PAPPA (pappalysin 1)
- PHLDA3 (pleckstrin homology like domain family A member 3)
- PLXNB2 (plexin B2)
- PSCA (prostate stem cell antigen)
- PTGER4 (prostaglandin E receptor 4)
- PTGS2 (prostaglandin-endoperoxide synthase 2)
- RAC2 (Rac family small GTPase 2)
- RDH10 (retinol dehydrogenase 10)
- RPL13AP20 (ribosomal protein L13a pseudogene 20)
- RPL6P19 (ribosomal protein L6 pseudogene 19)
- RRAD (RRAD, Ras related glycolysis inhibitor and calcium channel regulator)
- RSPH3 (radial spoke head 3)
- SCIRT (stem cell inhibitory RNA transcript)
- SERPINB10 (serpin family B member 10)
- SERPINB2 (serpin family B member 2)
- SHC4 (SHC adaptor protein 4)
- SKIC3 (SKI3 subunit of superkiller complex)
- SLC27A4 (solute carrier family 27 member 4)
- SPR (sepiapterin reductase)
- SST (somatostatin)
- STOM (stomatin)
- SUGCT (succinyl-CoA:glutarate-CoA transferase)
- SUSD6 (sushi domain containing 6)
- TFPI2 (tissue factor pathway inhibitor 2)
- TGM2 (transglutaminase 2)
- TIGAR (TP53 induced glycolysis regulatory phosphatase)
- TNFRSF10C (TNF receptor superfamily member 10c)
- TOMM34 (translocase of outer mitochondrial membrane 34)
- TRIM55 (tripartite motif containing 55)
- TSPYL2 (TSPY like 2)
- ZMIZ2 (zinc finger MIZ-type containing 2)

Down-regulated or lower (37):
ARL13B, EVC, AHCYL1, HFM1, ANKS6, SLC7A11, DNAAF9, PRSS12, ZFAND3, ELP2, SSC5D, ARHGAP6, LTBP4, KDM5D, TTC39C, PEPD, EOLA2-DT, ITPR2, JAZF1, PLEKHM1, TKT, COL27A1, DNAJC1, PARAIL, BOC,
HECTD4, TLK1, ANKRD13D, USP34, SMPDL3A, RN7SK, ANKRD36, LOC100996437, VCPKMT, PCSK5, PBX4, SNORD14C

Gene list: TERC-ASO_G0270141_05-DEGs
